CPC008 A375 6H-BRD-K42021584-10.0
Homo sapiens, Enrichr library LINCS L1000 Chem Pert

Set type: genes differentially expressed after treatment with a drug or compound
Resource: https://clue.io/

Up-regulated or higher (30):
LDLRAP1, NOP14-AS1, L1CAM, EIF4B, FRMPD1, ATXN1, PMP22, DNAH17, NALF2, AAK1, ABI2, BRD3OS, ENPP1, APMAP, AP1M2, CLN3, APOBEC3A, GAR1, CDC14B, GPR22, ANKRD12, LSM14A, CHRNG, TMEM230, HEMK1,
ARPC2, CES2, EPS8, CREB1, HLA-DRA

Down-regulated or lower (10):
- AAGAB (alpha and gamma adaptin binding protein)
- ABCD3 (ATP binding cassette subfamily D member 3)
- CALY (calcyon neuron specific vesicular protein)
- IL6ST (interleukin 6 cytokine family signal transducer)
- INTS9 (integrator complex subunit 9)
- MPP3 (MAGUK p55 scaffold protein 3)
- SMYD3 (SET and MYND domain containing 3)
- ZNF821 (zinc finger protein 821)
- ZNF83 (zinc finger protein 83)
- ZNF862 (zinc finger protein 862)
